Set: Up-regulated Proteins In The Liver Of 10 Mon HD Q175 Mice Vs Q20 PXD005641
Species: Mus musculus
Database: Enrichr library HDSigDB Mouse 2021
Set type: gene signatures collected for Huntington's disease research
Resource: https://www.hdinhd.org/

Genes (26):
Ap4s1, Ap5b1, Asgr1, Bicd2, Coq10b, Fscn1, H2ac4, Iscu, Itch, Mepce, Mlh1, Mrpl9, Mrps18c, Mthfd1l, Myo1c, Onecut1, Pikfyve, Prkg1, Psma2, Ptprb, Rasgrp2, Rfc2, Slc25a1, Ttn, Tuba8,
Wdr33
